# MOB1A

Organism: Homo sapiens
Source: CM4AI KOLF21J CRISPRi Gene Perturbation Atlas, Harmonizome

Up-regulated genes (195):
SLC25A1, OR1C1, SLC35G6, LRIG2, ANXA2R, CEP41, CFAP47, CDHR5, SIX1, OLR1, ANGPTL8, GPRC6A, F7, GABRA6, ACKR1, RPL36A, FMNL2, CLEC4D, BLNK, NDFIP2, TAS2R13, LTB, THRSP, GSTT2, SCRT2,
MS4A5, ZMYM2, RANBP17, TGM1, TBC1D10C, NANOGNB, SON, ZNF48, ZNF80, UPK3BL2, DCT, CHIT1, SPDYC, PIK3CB, NTSR2, SLC18B1, VCX3A, PRPF39, SFTPB, HBE1, CLEC3A, PERM1, EPRS1, KRT80, KIF11,
MYOC, SMYD5, BTNL8, RAC3, MIA, LAMA2, GOT1L1, CRYBA1, KCNS2, H3C3, RPS28, MRGPRX3, IRF5, FKBP15, ADH1B, SAMD4A, CHRDL2, CYP4B1, FOLH1, DHX38, GSTT4, UCN, GBX1, SLC12A3, DLX5,
PIN4, ZNF268, PRKACA, C1GALT1C1L, BCKDHB, COL17A1, FAN1, PHGR1, RARB, TMEM72, GARIN1A, ERAP2, PIK3R6, PF4V1, CCL28, TRIM74, ZNF366, GLYATL3, CYP2D6, CGB3, ASB9, DLL4, SYTL4, CLEC20A, GP1BB,
PLA2G1B, CLEC4C, CCR4, NKX6-1, CLEC5A, TENT5D, CIROZ, C3orf62, RPL23, F2, PPP1R14D, RSPH10B, FGF23, LURAP1L, ZEB1, RPS25, GREP1, TEX29, TNFRSF17, KIF4B, SPOCK2, OPN1SW, FRK, PRR29, TLR7,
ICAM2, XKRX, SIRT2, MBD3L3, ZPLD1, SURF4, EDAR, SEPTIN12, ISL1, CLEC14A, MEPE, ENO1, LRTM3, FGFR4, EMC6, CYSLTR1, NEXMIF, DLX6, PLA2G4D, ZG16, POGLUT2, CFAP206, SMIM31, POLE4, IKBKG,
KISS1R, HLA-DQA1, STEAP3, LPXN, ANXA10, DNAJC21, IL40, WDR54, TTLL8, COLGALT2, TMA7B, SMIM43, TBC1D28, PLVAP, GOLGA4, RGS11, CLDN34, ZNF44, ZBTB20, MPO, DRD5, AMER2, R3HDM1, BRDT, STXBP3,
PNPLA1, NPIPB7, TAS2R42, SPRR2F, CCR3, CD3E, MIP, PAK1, CYB5A, FABP1, PRSS21, LIPA, GSTA2, PPOX, LOC124906892, PIWIL3, CNOT8, PLET1, LIG3, CENPP
